nomifensine-1378
Homo sapiens, Harmonizome dataset CMAP Signatures of Differentially Expressed Genes for Small Molecules

Set type: small molecule perturbation
Association: gene-small molecule associations by differential expression of gene following small molecule perturbation
Measurement: gene expression by microarray

Increased expression (99):
ADAMTS12, AKR7A2, AKT3, ANP32A, ARF3, ARHGEF10L, ARHGEF12, ARRB2, ASMTL, ATM, ATP2B1, BACH1, BCAT1, BCKDHB, BCL2, BMAL1, BNIP1, C2CD2L, CCL4, CCNG2, CD37, CD44, CHEK1, CUL4B, CXCL8,
CYLD, DCUN1D4, DDX3X, EDC3, ELMO2, ENC1, ENG, FCGR2C, FN1, FPR2, FSCN1, GIT2, H2BC12L, H4C3, HGF, HNRNPA1, HUS1, ITGA4, JRK, KLF13, KMT5A, LILRB1, LSM5, LY75, MAFF,
MAPK1, MED1, MED13L, MSANTD2, MUTYH, N4BP2L2, NFE2L3, NFX1, NOAZFP, NPFFR1, NPL, NR4A2, NSD2, P2RX5, PCSK7, PIGV, PIK3IP1, POTEKP, PTGS2, RAB4B, RAB5C, RASIP1, RBM34, RGS2, RHOBTB3,
SAT1, SCAMP1, SEC31B, SENP3, SETD2, SLC25A40, SLC25A46, SOCS5, SSH3, STXBP3, SYNGR1, TAF12, TELO2, TMED7, TPT1, TRABD, TSSC4, VEGFA, VPS26C, WDR48, WHR1, ZFAND6, ZNF443, ZNF85

Decreased expression (99):
A1CF ACOT8 ACTR8 ACVR2A ADAT1 APOC4 ARMC7 ASB13 ATAD2B ATAT1 ATG2A ATG9A ATP8B1 AXIN1 BBOF1 CATSPERZ CD248 CD82 CLDN11 COPS7B CTSG CTSL DCAF10 DDIT3 DOK2
E4F1 EPX EVL FBXW12 FGF4 FHOD1 FKBP2 FPGS GAB2 GALNT6 GATB GCA GINS4 GPR27 GSTA4 GUSBP3 IDO1 IL4R INF2 IRF2BP1 KATNIP KCNS1 KIAA0894 KIFC1 KLHDC4
KRT38 LHFPL2 LILRA6 LRRC37A3 MAGOHB METRN MGLL MMP2 MTERF4 NME6 NXPH3 OR1D2 PADI1 PAK1IP1 PDLIM2 PHLPP1 PIM2 PMM2 PODNL1 PRRG4 RBMS3 RELB RNF125 RPS4Y1 RPS6KB2
RRAGA SCAMP5 SCN1B SLC7A5 SLC9A1 SLN SNTA1 SUZ12P1 TESK2 TIMM10B TMPRSS6 TRMU TSC22D1 UBE2NL UBXN6 VPS37B WDR19 ZBED1 ZNF140 ZNF160 ZNF264 ZNF408 ZNF652 ZNF669
